Doxycycline (monohydrate)_NCI-H1792
Homo sapiens, Harmonizome dataset Tahoe Therapeutics Tahoe 100M Perturbation Atlas

Doxycycline (monohydrate) perturbation in NCI-H1792 cell line (Tahoe Therapeutics)

Set type: drug perturbation
Association: gene-drug perturbation associations by differential expression of gene following drug perturbation
Measurement: gene expression by RNA-seq

Increased expression (100):
- ITPR1 (inositol 1,4,5-trisphosphate receptor type 1)
- SDK1 (sidekick cell adhesion molecule 1)
- CDH13 (cadherin 13)
- WAC (WW domain containing adaptor with coiled-coil)
- FNDC3B (fibronectin type III domain containing 3B)
- ATP13A3 (ATPase 13A3)
- PARD3 (par-3 family cell polarity regulator)
- GRB10 (growth factor receptor bound protein 10)
- MTSS1 (MTSS I-BAR domain containing 1)
- RICTOR (RPTOR independent companion of MTOR complex 2)
- USP3 (ubiquitin specific peptidase 3)
- FN1 (fibronectin 1)
- HIVEP2 (HIVEP zinc finger 2)
- AGAP1 (ArfGAP with GTPase domain, ankyrin repeat and PH domain 1)
- ZFAND3 (zinc finger AN1-type containing 3)
- ERO1A (endoplasmic reticulum oxidoreductase 1 alpha)
- CAMK1D (calcium/calmodulin dependent protein kinase ID)
- ANKRD11 (ankyrin repeat domain 11)
- KDM3A (lysine demethylase 3A)
- RBPJ (recombination signal binding protein for immunoglobulin kappa J region)
- SOD2 (superoxide dismutase 2)
- ABTB2 (ankyrin repeat and BTB domain containing 2)
- UBR5 (ubiquitin protein ligase E3 component n-recognin 5)
- MKLN1 (muskelin 1)
- LRRFIP2 (LRR binding FLII interacting protein 2)
- FAM13A (family with sequence similarity 13 member A)
- CXCL8 (C-X-C motif chemokine ligand 8)
- AKAP13 (A-kinase anchoring protein 13)
- APBB2 (amyloid beta precursor protein binding family B member 2)
- NUP58 (nucleoporin 58)
- PPP2R2A (protein phosphatase 2 regulatory subunit Balpha)
- SPAG9 (sperm associated antigen 9)
- RNF145 (ring finger protein 145)
- PTK2 (protein tyrosine kinase 2)
- PIAS2 (protein inhibitor of activated STAT 2)
- PSMD14 (proteasome 26S subunit, non-ATPase 14)
- MSRB3 (methionine sulfoxide reductase B3)
- NRG1 (neuregulin 1)
- GBE1 (1,4-alpha-glucan branching enzyme 1)
- HELZ (helicase with zinc finger)
- UBA6 (ubiquitin like modifier activating enzyme 6)
- MACF1 (microtubule actin crosslinking factor 1)
- MYO1B (myosin IB)
- SIK3 (SIK family kinase 3)
- DENND4A (DENN domain containing 4A)
- RIOK3 (RIO kinase 3)
- NEDD4L (NEDD4 like E3 ubiquitin protein ligase)
- CCNY (cyclin Y)
- EPS8 (EGFR pathway substrate 8, signaling adaptor)
- TRIO (trio Rho guanine nucleotide exchange factor)
- MAGI2 (membrane associated guanylate kinase, WW and PDZ domain containing 2)
- CDC73 (cell division cycle 73)
- DHX15 (DEAH-box helicase 15)
- CTNNA1 (catenin alpha 1)
- NCKAP1 (NCK associated protein 1)
- PICALM (phosphatidylinositol binding clathrin assembly protein)
- COG5 (component of oligomeric golgi complex 5)
- AP3S1 (adaptor related protein complex 3 subunit sigma 1)
- SSBP2 (single stranded DNA binding protein 2)
- RAB8B (RAB8B, member RAS oncogene family)
- SMG7 (SMG7 nonsense mediated mRNA decay factor)
- UBE2E2 (ubiquitin conjugating enzyme E2 E2)
- BTAF1 (B-TFIID TATA-box binding protein associated factor 1)
- MARCHF6 (membrane associated ring-CH-type finger 6)
- ITCH (itchy E3 ubiquitin protein ligase)
- MEF2A (myocyte enhancer factor 2A)
- SEMA3C (semaphorin 3C)
- CDK14 (cyclin dependent kinase 14)
- GALNT18 (polypeptide N-acetylgalactosaminyltransferase 18)
- PAPOLA (poly(A) polymerase alpha)
- MAML3 (mastermind like transcriptional coactivator 3)
- IGF2BP2 (insulin like growth factor 2 mRNA binding protein 2)
- CACNA2D3 (calcium voltage-gated channel auxiliary subunit alpha2delta 3)
- NUMB (NUMB endocytic adaptor protein)
- HNRNPU (heterogeneous nuclear ribonucleoprotein U)
- WDR43 (WD repeat domain 43)
- FAR1 (fatty acyl-CoA reductase 1)
- SEPTIN9 (septin 9)
- STRN3 (striatin 3)
- DENND1A (DENN domain containing 1A)
- AADAC (arylacetamide deacetylase)
- MYO10 (myosin X)
- QKI (QKI, KH domain containing RNA binding)
- DPYD (dihydropyrimidine dehydrogenase)
- ADAM9 (ADAM metallopeptidase domain 9)
- MEMO1 (mediator of cell motility 1)
- DST (dystonin)
- FBN1 (fibrillin 1)
- ARHGAP32 (Rho GTPase activating protein 32)
- PEAK1 (pseudopodium enriched atypical kinase 1)
- SRGAP1 (SLIT-ROBO Rho GTPase activating protein 1)
- PGK1 (phosphoglycerate kinase 1)
- KDM6A (lysine demethylase 6A)
- BCAT1 (branched chain amino acid transaminase 1)
- GARS1 (glycyl-tRNA synthetase 1)
- NFAT5 (nuclear factor of activated T cells 5)
- TFPI2 (tissue factor pathway inhibitor 2)
- RERE (arginine-glutamic acid dipeptide repeats)
- SNX9 (sorting nexin 9)
- FMNL2 (formin like 2)

Decreased expression (100):
VIM, TMSB10, GAPDH, HSP90B1, CD44, MT2A, AKAP12, RPLP1, CD55, RPL35A, RPS19, FTL, RPS6, COXFA4L3, EIF1, OSMR, LRRFIP1, RPS8, NCOA7, NAMPT, RPS12, RPLP2, PTMA, AKAP9, ZMYND8,
BASP1, P4HB, NPC1, RPL12, RBMS3, RPL34, SERPINE1, RPL37A, NRP1, RPL36, RPL23, RPS3, RPS29, S100A6, IER3, EGR1, RPS21, LMAN1, GCC2, HAS2, IFI16, SPRED2, RPL11, RPL31, MARCKS,
RPS16, RPL9, SYAP1, CANX, TFPI, ZBTB20, RPL18, PABPC1, RPL32, NIPBL, ANGPTL4, SEC61G, BTG1, RPL19, S100A9, CTNND1, IGFBP3, RPL17-C18orf32, RB1CC1, RPS13, PTPRR, BPTF, B2M, ACBD3, SQSTM1,
RACK1, RPS27, ATP5MC2, H1-0, RPS24, RPS17, RPS25, SLC38A1, RPL37, ETV6, CALU, LGALS1, KLF6, IFITM3, RPLP0, CDCP1, HM13, RPL38, NDRG1, SERPINB1, TPT1, HLA-B, FBXL13, RBM25, XRN1
